Organism: Homo sapiens
Source: Harmonizome dataset Tahoe Therapeutics Tahoe 100M Perturbation Atlas
Set type: drug perturbation
Association: gene-drug perturbation associations by differential expression of gene following drug perturbation
Measurement: gene expression by RNA-seq

Increased expression (100):
- GRAMD1B (GRAM domain containing 1B)
- THSD4 (thrombospondin type 1 domain containing 4)
- HNRNPA2B1 (heterogeneous nuclear ribonucleoprotein A2/B1)
- TRIO (trio Rho guanine nucleotide exchange factor)
- TMSB10 (thymosin beta 10)
- PLEC (plectin)
- KRT18 (keratin 18)
- IGF1R (insulin like growth factor 1 receptor)
- HSPA8 (heat shock protein family A (Hsp70) member 8)
- YWHAZ (tyrosine 3-monooxygenase/tryptophan 5-monooxygenase activation protein zeta)
- OGA (O-GlcNAcase)
- TPM3 (tropomyosin 3)
- SRRM2 (serine/arginine repetitive matrix 2)
- EEF1A1 (eukaryotic translation elongation factor 1 alpha 1)
- RPS21 (ribosomal protein S21)
- PGK1 (phosphoglycerate kinase 1)
- SCD (stearoyl-CoA desaturase)
- MARCHF4 (membrane associated ring-CH-type finger 4)
- MYH9 (myosin heavy chain 9)
- RPL35A (ribosomal protein L35a)
- CTTN (cortactin)
- KPNA4 (karyopherin subunit alpha 4)
- ADAR (adenosine deaminase RNA specific)
- RTN4 (reticulon 4)
- RPS19 (ribosomal protein S19)
- DDX5 (DEAD-box helicase 5)
- ZFAND3 (zinc finger AN1-type containing 3)
- EIF4B (eukaryotic translation initiation factor 4B)
- STAT1 (signal transducer and activator of transcription 1)
- SMURF2 (SMAD specific E3 ubiquitin protein ligase 2)
- PRRC2A (proline rich coiled-coil 2A)
- PTPRN2 (protein tyrosine phosphatase receptor type N2)
- TM4SF1 (transmembrane 4 L six family member 1)
- NPM1 (nucleophosmin 1)
- TXNRD1 (thioredoxin reductase 1)
- SMAD3 (SMAD family member 3)
- PPP6R3 (protein phosphatase 6 regulatory subunit 3)
- RPL23 (ribosomal protein L23)
- ANKRD11 (ankyrin repeat domain 11)
- ATP11A (ATPase phospholipid transporting 11A)
- SRSF5 (serine and arginine rich splicing factor 5)
- SNRNP200 (small nuclear ribonucleoprotein U5 subunit 200)
- DIDO1 (death inducer-obliterator 1)
- AKAP12 (A-kinase anchoring protein 12)
- SFPQ (splicing factor proline and glutamine rich)
- CEP250 (centrosomal protein 250)
- FUS (FUS DNA/RNA binding protein)
- UBR4 (ubiquitin protein ligase E3 component n-recognin 4)
- HNRNPA1 (heterogeneous nuclear ribonucleoprotein A1)
- CAMTA1 (calmodulin binding transcription activator 1)
- PFKFB3 (6-phosphofructo-2-kinase/fructose-2,6-biphosphatase 3)
- NUMA1 (nuclear mitotic apparatus protein 1)
- KRT8 (keratin 8)
- MYL12B (myosin light chain 12B)
- SLC38A2 (solute carrier family 38 member 2)
- RBM33 (RNA binding motif protein 33)
- TPT1 (tumor protein, translationally-controlled 1)
- SRGAP1 (SLIT-ROBO Rho GTPase activating protein 1)
- RUSC2 (RUN and SH3 domain containing 2)
- TFPI2 (tissue factor pathway inhibitor 2)
- RRM2 (ribonucleotide reductase regulatory subunit M2)
- HLA-B (major histocompatibility complex, class I, B)
- RPL26 (ribosomal protein L26)
- IMMP2L (inner mitochondrial membrane peptidase subunit 2)
- AHNAK (AHNAK nucleoprotein)
- HIVEP2 (HIVEP zinc finger 2)
- CHD4 (chromodomain helicase DNA binding protein 4)
- STAT2 (signal transducer and activator of transcription 2)
- NACA (nascent polypeptide associated complex subunit alpha)
- MCL1 (MCL1 apoptosis regulator, BCL2 family member)
- EIF3A (eukaryotic translation initiation factor 3 subunit A)
- ARID1A (AT-rich interaction domain 1A)
- RASAL2 (RAS protein activator like 2)
- RPL4 (ribosomal protein L4)
- MAP3K14 (mitogen-activated protein kinase kinase kinase 14)
- PPM1L (protein phosphatase, Mg2+/Mn2+ dependent 1L)
- BRD2 (bromodomain containing 2)
- FMNL2 (formin like 2)
- IQGAP3 (IQ motif containing GTPase activating protein 3)
- RPL11 (ribosomal protein L11)
- RPS4X (ribosomal protein S4 X-linked)
- OGT (O-linked N-acetylglucosamine (GlcNAc) transferase)
- YBX3 (Y-box binding protein 3)
- CEP192 (centrosomal protein 192)
- ACTN1 (actinin alpha 1)
- PTBP1 (polypyrimidine tract binding protein 1)
- WDR43 (WD repeat domain 43)
- MACF1 (microtubule actin crosslinking factor 1)
- HNRNPH1 (heterogeneous nuclear ribonucleoprotein H1)
- RPS10 (ribosomal protein S10)
- KLF7 (KLF transcription factor 7)
- VCP (valosin containing protein)
- WNK1 (WNK lysine deficient protein kinase 1)
- SPTAN1 (spectrin alpha, non-erythrocytic 1)
- ANKRD36 (ankyrin repeat domain 36)
- SHB (SH2 domain containing adaptor protein B)
- EIF4H (eukaryotic translation initiation factor 4H)
- MAD1L1 (mitotic arrest deficient 1 like 1)
- TEAD1 (TEA domain transcription factor 1)
- SUPT6H (SPT6 homolog, histone chaperone and transcription elongation factor)

Decreased expression (100):
- GAPDH (glyceraldehyde-3-phosphate dehydrogenase)
- ITPR2 (inositol 1,4,5-trisphosphate receptor type 2)
- VIM (vimentin)
- HSPA5 (heat shock protein family A (Hsp70) member 5)
- HSP90B1 (heat shock protein 90 beta family member 1)
- ERO1A (endoplasmic reticulum oxidoreductase 1 alpha)
- ZCCHC7 (zinc finger CCHC-type containing 7)
- TANC2 (tetratricopeptide repeat, ankyrin repeat and coiled-coil containing 2)
- CANX (calnexin)
- PABPC1 (poly(A) binding protein cytoplasmic 1)
- SLC2A3 (solute carrier family 2 member 3)
- POTEF (POTE ankyrin domain family member F)
- TOP2A (DNA topoisomerase II alpha)
- PDE10A (phosphodiesterase 10A)
- MORF4L2 (mortality factor 4 like 2)
- LOC102724023 (glutamine amidotransferase class 1 domain containing 3B)
- EGR1 (early growth response 1)
- PYGL (glycogen phosphorylase L)
- ACTR2 (actin related protein 2)
- PDE4D (phosphodiesterase 4D)
- TPM4 (tropomyosin 4)
- CCT4 (chaperonin containing TCP1 subunit 4)
- LMAN1 (lectin, mannose binding 1)
- ZNF207 (zinc finger protein 207)
- GOLGB1 (golgin B1)
- ENO1 (enolase 1)
- PRH1 (proline rich protein HaeIII subfamily 1)
- TLN1 (talin 1)
- SRP72 (signal recognition particle 72)
- VDAC1 (voltage dependent anion channel 1)
- LDHA (lactate dehydrogenase A)
- GNAS (GNAS complex locus)
- AFF3 (ALF transcription elongation factor 3)
- EML4 (EMAP like 4)
- MKLN1 (muskelin 1)
- BNIP3L (BCL2 interacting protein 3 like)
- PDLIM5 (PDZ and LIM domain 5)
- CACNA2D1 (calcium voltage-gated channel auxiliary subunit alpha2delta 1)
- VCL (vinculin)
- NLGN1 (neuroligin 1)
- TRA2A (transformer 2 alpha homolog)
- GBE1 (1,4-alpha-glucan branching enzyme 1)
- HSP90AA1 (heat shock protein 90 alpha family class A member 1)
- BPTF (bromodomain PHD finger transcription factor)
- MTHFD1L (methylenetetrahydrofolate dehydrogenase (NADP+ dependent) 1 like)
- PDIA3 (protein disulfide isomerase family A member 3)
- KTN1 (kinectin 1)
- LRPPRC (leucine rich pentatricopeptide repeat containing)
- COPA (coat protein complex I subunit alpha)
- MARCKS (myristoylated alanine rich protein kinase C substrate)
- ASH1L (ASH1 like histone lysine methyltransferase)
- AP3B1 (adaptor related protein complex 3 subunit beta 1)
- NF1 (neurofibromin 1)
- P4HA1 (prolyl 4-hydroxylase subunit alpha 1)
- NCOA7 (nuclear receptor coactivator 7)
- TAX1BP1 (Tax1 binding protein 1)
- NBEAL1 (neurobeachin like 1)
- INTS6 (integrator complex subunit 6)
- GOSR1 (golgi SNAP receptor complex member 1)
- KPNB1 (karyopherin subunit beta 1)
- TUBA1B (tubulin alpha 1b)
- DCAF10 (DDB1 and CUL4 associated factor 10)
- ASCC3 (activating signal cointegrator 1 complex subunit 3)
- PRELID2 (PRELI domain containing 2)
- PAICS (phosphoribosylaminoimidazole carboxylase and phosphoribosylaminoimidazolesuccinocarboxamide synthase)
- RBPJ (recombination signal binding protein for immunoglobulin kappa J region)
- RIMS2 (regulating synaptic membrane exocytosis 2)
- TUBB (tubulin beta class I)
- AKAP9 (A-kinase anchoring protein 9)
- ARL6IP1 (ARL6 interacting reticulophagy regulator 1)
- AEBP2 (AE binding protein 2)
- TAS2R14 (taste 2 receptor member 14)
- ZMYM4 (zinc finger MYM-type containing 4)
- SEC24A (SEC24 homolog A, COPII component)
- ERLEC1 (endoplasmic reticulum lectin 1)
- SRP54 (signal recognition particle 54)
- HSP90AB1 (heat shock protein 90 alpha family class B member 1)
- GOLGA4 (golgin A4)
- FMN1 (formin 1)
- ITGA2 (integrin subunit alpha 2)
- MSRB3 (methionine sulfoxide reductase B3)
- ANP32E (acidic nuclear phosphoprotein 32 family member E)
- STAT3 (signal transducer and activator of transcription 3)
- CD2AP (CD2 associated protein)
- MYADM (myeloid associated differentiation marker)
- HOMER1 (homer scaffold protein 1)
- BBX (BBX high mobility group box domain containing)
- FSCN1 (fascin actin-bundling protein 1)
- STC1 (stanniocalcin 1)
- SMC4 (structural maintenance of chromosomes 4)
- PIBF1 (progesterone immunomodulatory binding factor 1)
- ERRFI1 (ERBB receptor feedback inhibitor 1)
- ITSN1 (intersectin 1)
- MMP12 (matrix metallopeptidase 12)
- TRIM9 (tripartite motif containing 9)
- COPB2 (coat protein complex I subunit beta 2)
- TIPARP (TCDD inducible poly(ADP-ribose) polymerase)
- PHLDA1 (pleckstrin homology like domain family A member 1)
- PATJ (PATJ crumbs cell polarity complex component)
- ZNF644 (zinc finger protein 644)

Gene set: Berbamine_NCI-H23
Berbamine perturbation in NCI-H23 cell line (Tahoe Therapeutics)
